# BRD-K64642496_-666_NOMO1_6.0_h_40.0_um

Organism: Homo sapiens
Source: Harmonizome dataset LINCS L1000 CMAP Signatures of Differentially Expressed Genes for Small Molecules
Set type: small molecule perturbation
Association: gene-small molecule associations by differential expression of gene following small molecule perturbation
Measurement: gene expression by L1000 assay

Increased expression (115):
1060P11.3, A2M, ACKR3, ADGRG1, ADGRL2, AEBP1, ARG2, ARL4C, ARMCX2, ASPN, ATF3, BGN, BTG3, CACNA2D2, CADM1, CAMSAP2, CAV1, CD200, CFI, CHAC1, CIAO3, CISD1, COL10A1, COL11A1, COL1A1,
COL5A2, COMP, CPE, CXCL10, DEPP1, DEPTOR, DKK3, DLK1, DPP4, DPYSL3, EFEMP1, EIF5A, FHOD3, FSD1, FST, FXYD6, FZD10, G0S2, GBP1, GJA1, GPX3, GRK5, GSTA4, GULP1, HLA-DQA1,
HSD17B6, HSPG2, IDO1, IFIT1, IL1R1, INA, INHBA, ISG15, KCNK3, KLK10, LAP3, LMO3, LRRC15, MAPK1IP1L, MEIS2, MFAP2, MMP2, MN1, MX1, MYH10, MZB1, NAV2, NEB, NEFH, NID2,
NR2F6, NRCAM, OBSL1, P3H2, PBX1, PDLIM3, PEG3, PLAAT4, PLN, PLPP3, PPP1R3C, PRUNE2, PTGIS, PTP4A3, PXDN, RCBTB2, RGCC, ROBO1, SCGB2A1, SERPINB2, SFRP4, SLC27A6, SNX7, SOX17, STK38L,
STON1, SULF1, TCF4, THBS2, THY1, TMEM158, TNFRSF21, VAMP1, VEGFA, VTCN1, WARS1, XIST, ZEB1, ZNF423, ZSCAN18

Decreased expression (63):
ABHD2, ACSL1, AHNAK, APLP2, ARHGEF6, ARL6IP5, ATMIN, CA12, CCL2, CCNE2, CD99, CDK6, CEBPA, CHMP7, CMPK1, CNOT7, CSTA, CXCR4, CYTL1, DDX3Y, EIF1AY, EIF4B, EMP3, ERGIC3, FAR2,
HBB, HSD17B11, HSPA8, IL6R, KBTBD11, KCNN4, KDM5D, KRT14, LITAF, LPGAT1, LY75, MED1, MGAT2, MUC5B, MYC, NFATC3, NR2F2, PI3, PIK3R1, PKM, PPP2R2A, PROM1, RPL36AL, RPS11, RPS6KA1,
RUNX3, S100B, SACM1L, SEL1L3, SLC16A3, TCN1, TENT5A, TM9SF2, TMT1A, TNFRSF10B, TXNIP, VOPP1, XPO7
